# NG25_KATO III

Organism: Homo sapiens
Source: Harmonizome dataset Tahoe Therapeutics Tahoe 100M Perturbation Atlas
Set type: drug perturbation
Association: gene-drug perturbation associations by differential expression of gene following drug perturbation
Measurement: gene expression by RNA-seq

NG25 perturbation in KATO III cell line (Tahoe Therapeutics)

Increased expression (100):
- LMO7 (LIM domain 7)
- CTNNB1 (catenin beta 1)
- SPTBN1 (spectrin beta, non-erythrocytic 1)
- PCBP2 (poly(rC) binding protein 2)
- LOC102724023 (glutamine amidotransferase class 1 domain containing 3B)
- MYOF (myoferlin)
- GDA (guanine deaminase)
- APLP2 (amyloid beta precursor like protein 2)
- B2M (beta-2-microglobulin)
- TIPARP (TCDD inducible poly(ADP-ribose) polymerase)
- EZR (ezrin)
- MACC1 (MET transcriptional regulator MACC1)
- MBNL1 (muscleblind like splicing regulator 1)
- PTPRK (protein tyrosine phosphatase receptor type K)
- FAT1 (FAT atypical cadherin 1)
- TJP1 (tight junction protein 1)
- GMDS (GDP-mannose 4,6-dehydratase)
- SEPTIN9 (septin 9)
- NEDD4L (NEDD4 like E3 ubiquitin protein ligase)
- MBNL2 (muscleblind like splicing regulator 2)
- PPP1R15A (protein phosphatase 1 regulatory subunit 15A)
- DSTN (destrin, actin depolymerizing factor)
- GPRC5A (G protein-coupled receptor class C group 5 member A)
- UGCG (UDP-glucose ceramide glucosyltransferase)
- ZSWIM6 (zinc finger SWIM-type containing 6)
- LPP (LIM domain containing preferred translocation partner in lipoma)
- SLC2A1 (solute carrier family 2 member 1)
- PCSK5 (proprotein convertase subtilisin/kexin type 5)
- SMAD3 (SMAD family member 3)
- ANXA1 (annexin A1)
- RNF213 (ring finger protein 213)
- CDK6 (cyclin dependent kinase 6)
- MTUS1 (microtubule associated scaffold protein 1)
- TNFRSF21 (TNF receptor superfamily member 21)
- CLDN4 (claudin 4)
- PKM (pyruvate kinase M1/2)
- MYH9 (myosin heavy chain 9)
- TMC5 (transmembrane channel like 5)
- POTEF (POTE ankyrin domain family member F)
- MYO1E (myosin IE)
- NCEH1 (neutral cholesterol ester hydrolase 1)
- AKAP13 (A-kinase anchoring protein 13)
- ENO1 (enolase 1)
- RUNX1 (RUNX family transcription factor 1)
- INTS6 (integrator complex subunit 6)
- FTL (ferritin light chain)
- TMTC2 (transmembrane O-mannosyltransferase targeting cadherins 2)
- ASPH (aspartate beta-hydroxylase)
- SIK3 (SIK family kinase 3)
- LIMA1 (LIM domain and actin binding 1)
- EEPD1 (endonuclease/exonuclease/phosphatase family domain containing 1)
- MCU (mitochondrial calcium uniporter)
- ATP11A (ATPase phospholipid transporting 11A)
- EFNA5 (ephrin A5)
- ADGRF1 (adhesion G protein-coupled receptor F1)
- CATSPERB (catsper channel auxiliary subunit beta)
- CTNNA1 (catenin alpha 1)
- VMP1 (vacuole membrane protein 1)
- MAML2 (mastermind like transcriptional coactivator 2)
- ANXA11 (annexin A11)
- PDLIM5 (PDZ and LIM domain 5)
- DST (dystonin)
- EXT1 (exostosin glycosyltransferase 1)
- SYNE2 (spectrin repeat containing nuclear envelope protein 2)
- HIVEP2 (HIVEP zinc finger 2)
- KLF5 (KLF transcription factor 5)
- IMMP2L (inner mitochondrial membrane peptidase subunit 2)
- CRIM1 (cysteine rich transmembrane BMP regulator 1)
- EIF2AK2 (eukaryotic translation initiation factor 2 alpha kinase 2)
- HDAC9 (histone deacetylase 9)
- CALR (calreticulin)
- ITGA2 (integrin subunit alpha 2)
- FNDC3B (fibronectin type III domain containing 3B)
- PLEC (plectin)
- SOS1 (SOS Ras/Rac guanine nucleotide exchange factor 1)
- UBASH3B (ubiquitin associated and SH3 domain containing B)
- TBC1D8 (TBC1 domain family member 8)
- SH3RF1 (SH3 domain containing ring finger 1)
- UBAP2 (ubiquitin associated protein 2)
- LCN2 (lipocalin 2)
- SOX9 (SRY-box transcription factor 9)
- TXNIP (thioredoxin interacting protein)
- VEGFA (vascular endothelial growth factor A)
- SPATA13 (spermatogenesis associated 13)
- RPS18 (ribosomal protein S18)
- ARHGAP32 (Rho GTPase activating protein 32)
- CLDN7 (claudin 7)
- ARHGEF12 (Rho guanine nucleotide exchange factor 12)
- RBM47 (RNA binding motif protein 47)
- EIF1 (eukaryotic translation initiation factor 1)
- SNX9 (sorting nexin 9)
- ADAM9 (ADAM metallopeptidase domain 9)
- CEMIP2 (cell migration inducing hyaluronidase 2)
- NFE2L2 (NFE2 like bZIP transcription factor 2)
- FAM107B (family with sequence similarity 107 member B)
- SLTM (SAFB like transcription modulator)
- TPM4 (tropomyosin 4)
- FHL2 (four and a half LIM domains 2)
- MACF1 (microtubule actin crosslinking factor 1)
- HNRNPA1 (heterogeneous nuclear ribonucleoprotein A1)

Decreased expression (100):
- HSPA5 (heat shock protein family A (Hsp70) member 5)
- FGFR2 (fibroblast growth factor receptor 2)
- NPSR1 (neuropeptide S receptor 1)
- HSP90AA1 (heat shock protein 90 alpha family class A member 1)
- CEACAM6 (CEA cell adhesion molecule 6)
- TPT1 (tumor protein, translationally-controlled 1)
- HSP90B1 (heat shock protein 90 beta family member 1)
- H1-0 (H1.0 linker histone)
- AGR2 (anterior gradient 2, protein disulphide isomerase family member)
- HSD17B12 (hydroxysteroid 17-beta dehydrogenase 12)
- PDIA3 (protein disulfide isomerase family A member 3)
- HSP90AB1 (heat shock protein 90 alpha family class B member 1)
- GFPT1 (glutamine--fructose-6-phosphate transaminase 1)
- ARL6IP1 (ARL6 interacting reticulophagy regulator 1)
- KDM3A (lysine demethylase 3A)
- RAB1A (RAB1A, member RAS oncogene family)
- ANLN (anillin, actin binding protein)
- AHNAK (AHNAK nucleoprotein)
- RRBP1 (ribosome binding protein 1)
- ACSS2 (acyl-CoA synthetase short chain family member 2)
- GOLGA4 (golgin A4)
- TNFRSF10B (TNF receptor superfamily member 10b)
- RPS24 (ribosomal protein S24)
- CD55 (CD55 molecule (Cromer blood group))
- S100A6 (S100 calcium binding protein A6)
- PTMA (prothymosin alpha)
- CEP95 (centrosomal protein 95)
- SLC6A14 (solute carrier family 6 member 14)
- CANX (calnexin)
- HM13 (histocompatibility minor 13)
- IARS1 (isoleucyl-tRNA synthetase 1)
- ACACA (acetyl-CoA carboxylase alpha)
- HSPD1 (heat shock protein family D (Hsp60) member 1)
- MON2 (MON2 regulator of endosome-to-Golgi trafficking)
- KRT18 (keratin 18)
- TAF1D (TATA-box binding protein associated factor, RNA polymerase I subunit D)
- CLTC (clathrin heavy chain)
- WDR45B (WD repeat domain 45B)
- ASNS (asparagine synthetase (glutamine-hydrolyzing))
- HLA-C (major histocompatibility complex, class I, C)
- PRSS3 (serine protease 3)
- TNKS (tankyrase)
- ZMYND8 (zinc finger MYND-type containing 8)
- PDIA4 (protein disulfide isomerase family A member 4)
- ZNF292 (zinc finger protein 292)
- SLC25A36 (solute carrier family 25 member 36)
- SEL1L (SEL1L adaptor subunit of SYVN1 ubiquitin ligase)
- ANKHD1 (ankyrin repeat and KH domain containing 1)
- TAX1BP1 (Tax1 binding protein 1)
- TRIM31 (tripartite motif containing 31)
- SLC7A11 (solute carrier family 7 member 11)
- NECTIN2 (nectin cell adhesion molecule 2)
- WARS1 (tryptophanyl-tRNA synthetase 1)
- ACSL3 (acyl-CoA synthetase long chain family member 3)
- CLINT1 (clathrin interactor 1)
- NUP214 (nucleoporin 214)
- RNF43 (ring finger protein 43)
- FDFT1 (farnesyl-diphosphate farnesyltransferase 1)
- COPB2 (coat protein complex I subunit beta 2)
- ARF1 (ARF GTPase 1)
- FNDC3A (fibronectin type III domain containing 3A)
- ARFGEF2 (ARF guanine nucleotide exchange factor 2)
- TAS2R14 (taste 2 receptor member 14)
- STARD4 (StAR related lipid transfer domain containing 4)
- GOSR1 (golgi SNAP receptor complex member 1)
- ZFAND3 (zinc finger AN1-type containing 3)
- CEACAM1 (CEA cell adhesion molecule 1)
- GOLPH3L (golgi phosphoprotein 3 like)
- SULF2 (sulfatase 2)
- SEC22A (SEC22 homolog A, vesicle trafficking protein)
- ITFG1 (integrin alpha FG-GAP repeat containing 1)
- TM9SF3 (transmembrane 9 superfamily member 3)
- RPN1 (ribophorin I)
- ST13 (ST13 Hsp70 interacting protein)
- OGA (O-GlcNAcase)
- TRPC4AP (transient receptor potential cation channel subfamily C member 4 associated protein)
- RPL26 (ribosomal protein L26)
- GARS1 (glycyl-tRNA synthetase 1)
- SEC63 (SEC63 protein translocation regulator)
- RBM39 (RNA binding motif protein 39)
- ANO1 (anoctamin 1)
- TMSB4X (thymosin beta 4 X-linked)
- FOXK2 (forkhead box K2)
- INSIG1 (insulin induced gene 1)
- SLC31A1 (solute carrier family 31 member 1)
- GRB2 (growth factor receptor bound protein 2)
- UBE4A (ubiquitination factor E4A)
- RAD21 (RAD21 cohesin complex component)
- PRPF6 (pre-mRNA processing factor 6)
- NPC1 (NPC intracellular cholesterol transporter 1)
- TCEA1 (transcription elongation factor A1)
- HSPB1 (heat shock protein family B (small) member 1)
- EPCAM (epithelial cell adhesion molecule)
- ZFP36L2 (ZFP36 like 2 zinc finger CCCH-type)
- SENP5 (SUMO specific peptidase 5)
- LMAN1 (lectin, mannose binding 1)
- AVL9 (AVL9 cell migration associated)
- SLCO1B3 (solute carrier organic anion transporter family member 1B3)
- FASN (fatty acid synthase)
- IRF1 (interferon regulatory factor 1)
